# CB-72-CP81_10uM

Organism: Homo sapiens
Source: Harmonizome dataset NIBR DRUG-seq U2OS MoA Box Gene Expression Profiles
Set type: drug perturbation
Association: gene-drug perturbation associations by differential expression of gene following drug perturbation
Measurement: gene expression by RNA-seq

Dose=10uM (Novartis)

Increased expression (17):
FTH1 FTL GNAS UPP1 COX7C TRIM16 BEST1 ATF4 EIF4EBP1 TXNRD1 SLC3A2 NUPR1 SQSTM1 PGP PSMB5 HMOX1 IFFO1

Decreased expression (5):
- DHRS2 (dehydrogenase/reductase 2)
- TFDP1 (transcription factor Dp-1)
- PCF11 (PCF11 cleavage and polyadenylation factor subunit)
- TPM1 (tropomyosin 1)
- EIF4ENIF1 (eukaryotic translation initiation factor 4E nuclear import factor 1)
